# CRCGN009_HEPG2_24H:I06

Organism: Homo sapiens
Source: Harmonizome dataset Carcinogenome Chemical Perturbation Carcinogenicity Signatures
Set type: small molecule perturbation
Association: gene-small molecule perturbation associations by differential expression of gene following small molecule perturbation
Measurement: gene expression by L1000 assay

disodium 4-amino-3-((e)-{4'-[(e)-(2,4-diaminophenyl)diazenyl][1,1'-biphenyl]-4-yl}diazenyl)-5-hydroxy-6-[(e)-phenyldiazenyl]-2,7-naphthalenedisulfonate 0.64 um perturbation at 24 h in HEPG2 (Carcinogenome)

Increased expression (62):
BACE2, MYLK, UBQLN2, ADGRE5, MAMLD1, SNAP25, ABCC5, LPAR2, HLA-DMA, NR3C1, PLCB3, NR1H2, CBR3, MINDY1, RAB11FIP1, P4HTM, SMARCD2, IKZF1, SRC, PEX11A, MAP7, DCUN1D4, NFATC4, IKBKE, NUDT9,
JADE2, PLSCR3, TBX21, AGO1, GPER1, MXD1, RAB21, CEMIP2, SMAP1, MCM3, ATP2B1, CX3CR1, TTC28, MACIR, SMIM40, GRAMD1B, TBP, YES1, INSL4, HSD17B2, CTSL, ABCC8, ITGAX, TIMM22, ZNF428,
BAHCC1, CHEK2, REEP4, SOX3, CCNF, BLTP3B, VPS28, CEBPD, BUB3, AGR2, ZNF222, TSPAN6

Decreased expression (51):
- HERPUD1 (homocysteine inducible ER protein with ubiquitin like domain 1)
- PCNA (proliferating cell nuclear antigen)
- CD320 (CD320 molecule)
- DNAJA3 (DnaJ heat shock protein family (Hsp40) member A3)
- SMNDC1 (survival motor neuron domain containing 1)
- GOLT1B (golgi transport 1B)
- FBXL12 (F-box and leucine rich repeat protein 12)
- NUP85 (nucleoporin 85)
- RPIA (ribose 5-phosphate isomerase A)
- PECR (peroxisomal trans-2-enoyl-CoA reductase)
- ITFG1 (integrin alpha FG-GAP repeat containing 1)
- FIS1 (fission, mitochondrial 1)
- ST6GALNAC2 (ST6 N-acetylgalactosaminide alpha-2,6-sialyltransferase 2)
- IARS2 (isoleucyl-tRNA synthetase 2, mitochondrial)
- CCNB2 (cyclin B2)
- ZMIZ1 (zinc finger MIZ-type containing 1)
- NGRN (neugrin, neurite outgrowth associated)
- CHMP4B (charged multivesicular body protein 4B)
- IDH1 (isocitrate dehydrogenase (NADP(+)) 1)
- LYPLA1 (lysophospholipase 1)
- MRPS7 (mitochondrial ribosomal protein S7)
- MRPL58 (mitochondrial ribosomal protein L58)
- WASHC4 (WASH complex subunit 4)
- PLEKHJ1 (pleckstrin homology domain containing J1)
- GNAS (GNAS complex locus)
- SLC2A6 (solute carrier family 2 member 6)
- TLR4 (toll like receptor 4)
- SESN1 (sestrin 1)
- STX4 (syntaxin 4)
- GSTP1 (glutathione S-transferase pi 1)
- TLE1 (TLE family member 1, transcriptional corepressor)
- ATP5PD (ATP synthase peripheral stalk subunit d)
- CHIC2 (cysteine rich hydrophobic domain 2)
- KCTD2 (potassium channel tetramerization domain containing 2)
- TRMT112 (tRNA methyltransferase activator subunit 11-2)
- CSK (C-terminal Src kinase)
- BANK1 (B cell scaffold protein with ankyrin repeats 1)
- HPCAL1 (hippocalcin like 1)
- UCKL1 (uridine-cytidine kinase 1 like 1)
- FILIP1L (filamin A interacting protein 1 like)
- GINS4 (GINS complex subunit 4)
- CCNDBP1 (cyclin D1 binding protein 1)
- ACADL (acyl-CoA dehydrogenase long chain)
- RMDN3 (regulator of microtubule dynamics 3)
- ITGB1BP1 (integrin subunit beta 1 binding protein 1)
- NDUFA7 (NADH:ubiquinone oxidoreductase subunit A7)
- ZNF365 (zinc finger protein 365)
- AUP1 (AUP1 lipid droplet regulating VLDL assembly factor)
- HAGH (hydroxyacylglutathione hydrolase)
- BRMS1L (BRMS1 like transcriptional repressor)
- LRRC8E (leucine rich repeat containing 8 VRAC subunit E)
